Organism: Mus musculus
Source: Enrichr library HDSigDB Mouse 2021
Set type: gene signatures collected for Huntington's disease research
Resource: https://www.hdinhd.org/

Genes (693):
Abca7, Abcb10, Abcc8, Abcd3, Abce1, Abcg4, Abhd11, Acadm, Acadvl, Acap2, Acp2, Acsl4, Acyp1, Adam10, Adam9, Adcy3, Adcy6, Adcy7, Adnp, Adra2c, Agap2, Agl, Agpat5, Agps, Ahctf1,
Akap9, Alg13, Ampd2, Anapc10, Anapc2, Ankra2, Ankrd10, Anxa7, Ap1g1, Ap1g2, Ap3d1, Apba2, Appl2, Arf4, Arfgap1, Arfgap3, Arfgef1, Arfip1, Arglu1, Arhgef10l, Arhgef4, Arid4a, Arpc5, Arvcf, Ascc3,
Asf1a, Asic1, Atad3a, Atf1, Atp10d, Atp13a3, Atp1b4, Atp8a1, Atxn7l1, Aup1, B4galnt1, B4galt2, B4galt7, Baz2b, Bbs10, Begain, Bhlhe41, Bicdl1, Birc2, Blzf1, Bmi1, Bmpr1a, Bnip3l, Bpgm, Bpnt2,
Brd2, Brd4, Btaf1, Btbd1, Btbd3, C1d, Cacna1a, Cacnb3, Cald1, Camta2, Canx, Capn7, Capza1, Carm1, Casp8ap2, Cbx6, Cc2d1a, Ccdc177, Ccdc47, Ccdc92, Ccl3, Ccng2, Ccnt2, Cd164, Cd46,
Cdc23, Cdc73, Cdk10, Cdk17, Cdk5rap3, Cdkn1b, Cdkn2aip, Cdyl, Celsr3, Cep170, Cep170b, Cep192, Cep290, Cep57, Cep76, Cfap20, Chd4, Chd8, Chordc1, Chpf, Chrd, Chst10, Chuk, Ciao3, Cic,
Cilk1, Clcn4, Clcn7, Clip4, Clk1, Clk4, Cluh, Cnih1, Cnnm1, Cnot8, Commd8, Cops2, Cpd, Cpsf1, Creb1, Crebbp, Crebzf, Cript, Crnkl1, Cry1, Cryzl1, Csde1, Csgalnact2, Csnk1a1, Csnk1g2,
Cstf2t, Ctif, Ctr9, Cul4a, Cxadr, Cyp46a1, Dbf4, Dbr1, Dck, Dctn4, Ddx18, Ddx47, Ddx5, Degs1l, Dek, Dennd4a, Dennd4b, Derl1, Derl2, Dhx15, Dhx29, Dhx40, Dlgap4, Dmpk, Dmtf1,
Dmxl1, Dnajb4, Dnajb9, Dnm3, Dock4, Dock9, Dpm1, Dpp6, Dpy19l4, Dpysl4, Dus1l, Dusp8, Dynlrb1, Ebag9, Echdc1, Echdc2, Edc4, Edem3, Eea1, Eed, Egfl7, Egln1, Eif1ax, Eif2ak3, Eif2s2,
Eif3a, Eif4e, Eif4g2, Elp1, Eogt, Eps15, Ergic2, Ero1a, Evl, Exoc5, Exoc7, Fam193a, Fam8a1, Fancl, Fastkd5, Fbrs, Fbxl18, Fbxl5, Fbxo41, Fbxw4, Fem1c, Fmr1, Fndc3a, Foxj3, Fpgt,
Frmd4a, Fubp1, Fubp3, Galk2, Gas2, Gas2l1, Gas6, Gde1, Gdi1, Gfod1, Gga3, Gin1, Gipc1, Git1, Gmeb2, Gna11, Gng13, Golga4, Golga5, Golph3, Golt1b, Gpc1, Gphn, Gramd1b, Grik5,
Gtf2i, Gtf3c1, H2az2, Hacd2, Hat1, Haus6, Hdac2, Heca, Hexb, Hey1, Hgs, Hibch, Hmg20a, Hmgn1, Hmgn3, Hnrnpa2b1, Hnrnpc, Hnrnpd, Hnrnpdl, Hnrnph1, Hnrnpk, Hnrnpr, Hnrnpu, Hrh3, Hsd17b11,
Hsp90aa1, Hspa4l, Hspd1, Htatsf1, Hyou1, Ibtk, Idh1, Ifrd1, Igsf9b, Ikzf5, Il6st, Impdh1, Inf2, Inpp5e, Iqsec2, Itgav, Itpk1, Itprid2, Jag2, Jak2, Kansl1l, Kat2a, Katnb1, Kctd3, Kdelr2,
Khdc4, Kidins220, Kif13a, Kin, Klhl2, Klhl22, Krit1, Ktn1, L1cam, Lama5, Las1l, Lgr4, Lin7c, Lpcat4, Lrp3, Lrrn2, Lsamp, Lsm5, Luc7l3, Luzp1, Lypla1, Lztr1, Lzts3, Man2c1, Manea,
Map3k7, Mapk11, Mapkbp1, Marchf7, Mark4, Mast2, Maz, Mbd3, Mbip, Mbnl1, Mbnl2, Mcf2l, Med13, Med21, Med23, Med4, Megf9, Mex3c, Mff, Mfn1, Mgat4b, Mgll, Mgrn1, Mical1, Micu2,
Minpp1, Mob1a, Morc3, Mpdz, Mrfap1, Mrpl19, Mrps18c, Msantd2, Mtm1, Mzf1, Naa50, Nbl1, Ncbp1, Nck1, Nckipsd, Ncoa4, Ncor2, Ncs1, Neil1, Nek4, Nek9, Nemf, Nhlrc2, Nipsnap2, Nisch,
Nme4, Noc3l, Nop2, Notch3, Nova2, Nprl3, Nr2f6, Nrxn2, Nsun5, Ntrk3, Nudcd3, Nup153, Nup160, Nup54, Oga, Ogt, Pabpn1, Paip1, Pak6, Palm, Pam16, Pan2, Paqr3, Paxbp1, Pcbp1,
Pcca, Pcgf2, Pcmtd2, Pcna, Pcnp, Pcnt, Pcnx2, Pcnx4, Pde4a, Pdia2, Pds5a, Peli1, Pex1, Pex12, Pgrmc2, Phtf2, Pibf1, Picalm, Pidd1, Pigf, Pigk, Pik3ca, Pikfyve, Pilrb2, Pip5k1c,
Pkd1, Pkd2, Pknox2, Plch2, Plxna1, Plxnb2, Pms1, Pnisr, Pnn, Poldip2, Poli, Polr1f, Ppa1, Ppfia3, Ppm1b, Ppp1cb, Ppp1cc, Ppp1r12a, Ppp1r13b, Ppp1r8, Ppp2cb, Ppwd1, Prelid3b, Prg2, Prpf39,
Prpf4b, Prpsap2, Prr36, Prrc1, Prrc2a, Prx, Psd, Psip1, Psma2, Ptcd1, Ptdss2, Pth1r, Ptp4a1, Ptpn11, Ptpn12, Rab15, Rab21, Rab26, Rabep1, Rabggtb, Rabl6, Rad21, Rad50, Ralgapa1, Rap1a,
Rap1gap, Rap2c, Rapgef6, Rb1, Rbl2, Rbm39, Rbm6, Rbm7, Rcbtb1, Rchy1, Rcor1, Rcor3, Rdh14, Rev1, Rev3l, Rfng, Rgl2, Rgs11, Rin1, Ring1, Rmdn1, Rmi1, Rnf103, Rnf111, Rnf114,
Rnf126, Rnf138rt1, Rnf139, Rnf146, Rp2, Rpf1, Rsad1, Rsbn1, Rusc2, Saxo6, Scaf8, Scfd1, Schip1, Scp2, Scyl2, Sdhd, Sec24b, Sec63, Sel1l, Selenof, Senp6, Senp7, Serbp1, Sfi1, Sgms1,
Sgpp1, Sgsm2, Sgsm3, Sh3bgrl, Sh3yl1, Shc2, Sin3b, Sirt1, Skp2, Slc12a9, Slc16a4, Slc35a1, Slc38a7, Slc39a6, Slc66a2, Slc7a5, Slk, Smad4, Smarcc2, Smarce1, Smchd1, Smndc1, Snap23, Snph, Snrnp70,
Snx16, Son, Sorl1, Sp3, Spag16, Spast, Spata20, Spata2l, Spcs2, Spdl1, Spg11, Spg7, Sphk2, Sppl2b, Sptan1, Sptb, Sptlc1, Srebf2, Srm, Srp9, Srrm2, Srrt, Srsf1, Srsf11, Srsf2,
Ss18l1, Ssbp2, Ssr1, St13, Stk38l, Stoml1, Strn3, Stxbp3, Suco, Sugp2, Sun1, Sv2a, Swap70, Sympk, Syncrip, Taf4, Taf6, Taf7, Tceal9, Tcerg1, Tcf25, Tdg, Telo2, Tesk1, Thap1,
Thoc1, Thra, Tia1, Tle2, Tm2d1, Tmed10, Tmed2, Tmed5, Tmed7, Tmem151b, Tmem168, Tmem230, Tmem267, Tmem33, Tmem38b, Tmem74b, Tmx1, Tnk2, Tnpo2, Top2b, Trappc11, Trim2, Trim23, Trim9, Triobp,
Trip12, Trmt1, Trmt1l, Tspyl2, Ttll12, Tubgcp3, Tubgcp4, Tvp23b, Twf1, U2surp, Uba2, Uba3, Ubap2, Ube2e1, Ube2h, Ube4a, Ubl3, Ubr4, Ubr5, Ubxn4, Uckl1, Uevld, Ufl1, Ulk2, Unc50,
Urgcp, Usp1, Usp19, Usp33, Usp4, Utp14a, Vapa, Vldlr, Vps26a, Vps9d1, Wapl, Wdfy3, Wdr13, Wdr26, Wdr33, Wdr59, Wdr6, Xpo1, Xpot, Yeats4, Yipf4, Ythdc1, Ythdc2, Ythdf3, Ywhaq,
Zbtb17, Zbtb7a, Zc3h14, Zc3h7a, Zcchc10, Zcchc8, Zdhhc17, Zeb2, Zfand5, Zfand6, Zfc3h1, Zfr2, Zkscan7, Zmpste24, Znhit6, Zswim8, Zxdc, Zzz3

Gene list: Nucleus Gene Module From Human Brain PMID20616000
Study: PMID:20616000
